Gene list: CRCGN012_HEPG2_24H:K24
Species: Homo sapiens
Database: Harmonizome dataset Carcinogenome Chemical Perturbation Carcinogenicity Signatures
Description: 3,8-dimethyl-3h-imidazo[4,5-f]quinoxalin-2-ylamine 0.62 um perturbation at 24 h in HEPG2 (Carcinogenome)
Set type: small molecule perturbation
Association: gene-small molecule perturbation associations by differential expression of gene following small molecule perturbation
Measurement: gene expression by L1000 assay

Increased expression (24):
KLHL21 ABCC5 MAPKAPK5 CSK CBR3 CHN1 MYLK KCNK1 RRAGA INPP4B ABHD6 ADGRE5 PAF1 HERC6 JADE2 CHMP6 UBQLN2 CDPF1 KAT6A CDK6 NOTCH1 IKZF1 CIAO3 MBNL1

Decreased expression (24):
GDF15 UBE3C ADI1 DHRS7 COG7 MAP4K4 GNAS ZW10 HSD17B11 PCNA NGRN CD58 DDIT4 TARBP1 HMG20B LDHD CCNB1 NR2F6 OXA1L PECR CANT1 EIF5 BUB1B SLC35F2
